Organism: Homo sapiens
Source: Harmonizome dataset LINCS L1000 CMAP CRISPR Knockout Consensus Signatures
Set type: gene perturbation
Association: gene-gene associations by differential expression of gene A following perturbation of gene B
Measurement: gene expression by L1000 assay

Increased expression (248):
CA12, LTF, S100A9, HSPB1, IKBKE, S100A8, FCGBP, KRT15, KYNU, CSTA, KRT5, PEG10, ALOX5AP, CD3D, AKR1B10, PI3, CCL20, S100A11, HDDC2, FGFBP1, C1QB, SELENOP, KRT14, S100A7, SERPINF1,
LSM5, PLCB1, IL2RG, TRIM29, MGP, CXCL9, CD163, PFN2, SPRR1B, SFN, C1S, PLAAT4, C1QA, XPO7, MAGEA3, LAIR1, LCN2, BPGM, STC1, NQO1, IL2RB, CDC20, CLCA4, ADM, BSG,
RCAN1, PERP, SSX1, TMEM158, POSTN, KRT6A, MMP9, NME1, GBP2, DUSP2, MYB, LY96, CD48, KRT13, ASPH, NDRG1, DPYD, DCT, SYNE3, RGS10, CXCL13, SLC5A6, GARS1, CD177, ALDH1A1,
FCER1G, AIM2, NID2, CTSZ, SRC, YWHAH, DEPP1, PFDN4, NRCAM, CXCL10, H2BC12, PDZK1IP1, COMMD8, MUC5B, ITM2A, COL1A2, CD59, TCTA, APOC1, CALML3, PUDP, S100A2, H1-2, RBM3, APOBEC3B,
KRT6B, HMGB2, TWF1, MAP1A, PLAUR, CCL19, CD8A, TNFAIP8, GPX2, XCL1, IGFBP6, CHMP3, NNAT, COA3, LCK, HCLS1, GPR88, VTCN1, SLC2A1, ABHD14A, LGALS13, MYOF, CD2, LY6D, RIMS3,
XIC, TNFAIP3, ADAMDEC1, MMP12, KRT19, BCL2A1, MZB1, IGFBP4, APOD, IFT20, SLC7A7, PLIN3, GCLM, CD14, PCLAF, APOC2, TMEM14A, TXN, KCNJ2, TP53I3, VIM, SELENBP1, LAIR2, UAP1, PSMB3,
SERPINB3, SUMO3, CMAHP, DSP, SOX10, RHCG, KCNMB1, HLA-F-AS1, PODXL, SUSD4, CHI3L1, MCTP1, COL6A3, EIF1AX, CD84, DSG3, PTRH2, THOC7, MSRB2, LRRC59, MAL, SH3TC1, SNRPA1, STX6, GALNT10,
DEPTOR, CTSB, PSMD10, TRAPPC3, LSM7, LHFPL2, CYREN, INAVA, GCNT3, CPQ, AFP, ING3, CEACAM7, ARHGEF28, VSIG4, EFHD1, IPO13, ANO3, PAPPA2, CORO1A, PDSS1, SAMSN1, UBL3, BRINP1, MKNK1,
RAB11A, RSU1, LAD1, KRT16, CHST2, HEBP2, SCN3A, SPRR1A, TMEM168, CCDC59, CNOT4, CD248, MREG, MRPL48, SPRR3, EMP3, CKS2, TRAF1, DUOX2, ATP6V0E2, RIOK3, PTPN2, BAG2, AP5M1, TMEM185B,
CHI3L2, TMEM106C, MAP2K6, CD38, PTPN7, DKK1, CD69, SGMS1, LSM1, RARRES1, C1orf54, BCAS3, CREB3L1, ATP6V1D, PDHX, PIGR, GTF2H5, PPP1R3C, ERBB3, STAT5A, DPP6, CALR, S100A14

Decreased expression (250):
DNAJA3, RNF167, EIF5A, IFI6, MSLN, ADO, ARHGAP29, NPY1R, CA2, TSPAN8, TSPAN13, ALCAM, IRS2, SLC38A2, ADIRF, MMP1, DKK3, TCIM, TMSB15A, GNAS, ETS2, ZDHHC11, G0S2, MT1M, MYH10,
ISG15, LAMP1, TNNT1, ADH1B, NPTX2, SEZ6L2, QPCT, ANOS1, EPCAM, RPS6KA2, FABP4, H1-10, GREM1, NFIB, CRIP2, CPS1, SMAD6, HSD11B1, DAXX, HBB, HOPX, LY6E, SFTPC, AADAC, ARID4A,
NFATC3, CLIC5, ESRP1, RET, MX1, LAMP3, PCSK6, CDIPT, MAP7, IRF7, COL10A1, SARAF, FILIP1L, FLRT3, ADAR, SLCO3A1, DUSP6, FZD5, EEF1A2, BANK1, RNF128, GRAMD1C, DNAJC12, PDZD2, CARHSP1,
TJP2, TFDP1, NEFH, DPYSL3, ADAT1, LGALS3BP, LYPD1, SFTPA2, SYBU, ASPN, TPD52, IFIT1, IFI27, FRY, CDH5, SLC2A10, IFI44L, CLDN1, C7, MYBL1, PLAAT3, TSPYL5, MT1E, PRDX2, EIF1AY,
LCP1, TMED5, EPPK1, ERGIC2, EGR2, FUT1, PDIA3, ANXA3, CALCRL, COL14A1, TFPI, H1-0, CYP4B1, HSPD1, DACH1, PCSK1, CSNK2B, SORD, CD40, CPE, IGF2BP3, KCNS3, C1orf56, WNT5A, TRIM36,
ACAA1, ITPRID2, ARL6IP1, SEPHS2, DENND5A, MCAM, ABCA8, CACNA1D, DLX2, TPP1, CTSV, AQP3, ENO3, POGLUT2, EGFL6, SPAG16, TMT1A, LAMP5, CHP1, STOM, SORBS3, CTBP1, PDPK1, TMBIM6, REEP1,
IL17RB, SPINT1, KDM5D, TM7SF2, UBN1, SCNN1A, AQP1, PTCH1, TNFAIP6, HSPA4, NR2F1, PRKCZ, SRSF4, ALOX15B, OGN, HNRNPA3, OAS3, RAP1GAP2, RGCC, PDXDC1, LRRFIP1, HECA, GAB2, ACADVL, ATP6AP1,
HPCAL1, IGF1, CEBPB, TIMP1, MGRN1, NCK2, SDHA, ELOVL5, SEMA6A, CAVIN2, GPR161, SERPINA5, SCGB1A1, MGLL, ITGB3, CDH2, SLC30A1, TBX3, PDZK1, ENPP4, STARD7, CALCA, PTGER2, NUP85, ALDH1A3,
ZNF623, ESYT1, PCDH9, ANKS1A, MAF, HSD17B6, PPARG, CDKN1C, CXCL2, LTBP2, SCUBE2, ADGRG2, HSP90B1, HELLS, NMU, GPC4, ZNF302, MORC2, RNASE1, FUS, CLGN, CUX2, ST6GALNAC5, ZNF165, DYNC1H1,
DHCR24, GUSB, BCAR3, MICAL2, SIDT2, HSPH1, GPR37, SEC14L1, PPP3CA, AGTR1, SHMT1, QKI, ECM1, LPCAT1, CSK, BHLHE41, PCMTD2, CHAC1, GLO1, SFTPD, BANP, MCL1, ABCA12, CBFB, CYP39A1

Gene set: APOL2
apolipoprotein L, 2. This gene is a member of the apolipoprotein L gene family. The encoded protein is found in the cytoplasm, where it may affect the movement of lipids or allow the binding of lipids to organelles. Two transcript variants encoding the same protein have been found for this gene. [provided by RefSeq, Jul 2008] (NCBI Entrez Gene Database, 23780)
Link: https://ncbi.nlm.nih.gov/gene/23780
